# CTNNB1 OE mouse GSE20325 sample 379

Organism: Mus musculus
Source: Enrichr library Gene Perturbations from GEO
Set type: genes differentially expressed after knockdown, knockout, mutation or overexpression of the named gene
Resource: http://www.ncbi.nlm.nih.gov/geo/

Up-regulated or higher (245):
6430706D22Rik, Abhd4, Acta1, Actb, Actc1, Actg1, Actn3, Adamts1, Adnp, Agtr2, Akr1a1, Anxa2, Anxa5, Aplnr, Apoe, Arl3, Arrdc3, Asb4, Atp5f1a, Atp5mj, Atraid, BC094435, Bcl2l11, Bmper, Btg1,
Calm2, Cav1, Ccng2, Cdh11, Cdkn1c, Chgb, Chmp4b, Cnn2, Cnn3, Cnpy2, Col1a2, Col3a1, Col5a2, Col6a1, Cox5b, Cox6b1, Cox7a2l, Cpe, Crabp1, Crabp2, Crh, Cst3, Cstf2t, Ctnnb1, Ctsb,
Cxcl12, Cxcl13, Dact1, Dcn, Ddit4, Dlk1, Dstn, Dynlt1a, Eci2, Eef1a1, Eef1b2, Efemp1, Efhd2, Egfl6, Eif3e, Eif3f, Eif3k, Etfb, Exosc9, F2r, Fap, Foxd1, Frmd4a, Fstl1, Ftl1,
Ftl2-ps, Gabarap, Gas1, Glod4, Glul, Gm10268, Gm16374, Gm19579, Gm5526, Gm5805, Gm6402, Gm6756, Gm7536, Gpx1, Gpx8, Grn, H3f3b, Hadh, Hba-a2, Hba-x, Hbb-b1, Hbb-bh1, Hbb-y, Hdac1, Higd2a,
Hmgn2-ps1, Hnrnpk, Hsbp1, Ifitm2, Ifitm3, Igf1, Igf2, Igfbp2, Igfbp5, Iigp1, Islr, Itm2a, Itm2b, Kcnj11, Kctd12, Lamtor1, Laptm4a, Laptm4b, Lgals1, LOC100048552, LOC100503721, LOC100504949, LOC100505062, LOC630855, Maged2,
Map1lc3b, Mapre1, Ebf3, Marcks, Meg3, Meis2, Mest, Mfap2, Morf4l1, Morf4l1-ps1, Pfn2, Psap, Myh10, Myh3, Myl1, Myl12a, Myl6, Mylpf, Naca, Ndfip1, Ndn, Ndufa3, Npc2, Npl, Nr2f1,
Nrep, Nuf2, Oaz1, Oaz1-ps, Ogn, Paip2, Pcolce, Pdcd4, Peg3, Pkdcc, Plagl1, Plin2, Pls3, Polr2k, Postn, Ppic, Prdx2, Psma5, Psmb4, Ptn, Rab18, Rbbp7, Rbbp9, Rbm3, Rbm45,
Reck, Rgs5, Rhoj, Rhoq, Rnase4, Rnaset2b, Rpl10, Rpl11, Rpl17-ps10, Rpl21, Rpl22l1, Rpl26, Rpl27a, Rpl3, Rpl35a, Rpl36a, Rpl37a, Rpl7, Rpl7a, Rpl8, Rpl9, Rps11, Rps14, Rps20, Rps27a,
Rps5, Rps6-ps2, Rps7, Rps9, S100a10, S100a11, S100a6, Sat1, Selenop, Septin7, Serping1, Sfr1, Sfrp2, Sh3bgrl, Shisa3, Skp1, Slc25a4, Smim48, Snai2, Snhg8, Snrpd2, Snx17, Srsf5, Sulf2, Svbp,
Tab2, Taf9-ps, Tgfbi, Tmem14c, Tmsb4x, Tnnc1, Tnni1, Trappc1, Trir, Tuba1a, Tuba1b, Tubb2b, Tubb5, Ubb-ps, Ubc, Ube2s, Uba52, Uqcrh, Vim, Ywhaz

Down-regulated or lower (355):
Npm1, Pisd, 1810009A15Rik, Gnl3, Calb1, Psmc4, 1110038B12Rik, Nsun2, Tead2, Fasn, Ddx39a, Nudc, Gstp1, Rsl1d1, Arhgdia, Mcm7, Gar1, Gnb1, Eftud2, Eif3d, Manf, Pkm, Srrt, Ppm1g, Timm8a1,
Psat1, Timm23, Gm9790, Pus7, Ranbp1, Cdk4, Nudt4, Eif1, Gja1, Lrrc59, Uchl3, Arl2bp, Stt3b, Sqle, Nae1, Serbp1, Plk1, Cfl1, Kdm2b, Hnrnpm, Set, Prmt1, Rrs1, Ghr, Mif,
Trim32, Hspe1, Amd1, Hmga1b, Nme2, Larp1, Hmgcs1, AI506816, Hsp90ab1, Rnps1, H2ac23, Chchd2, Swi5, Fdps, Rpn2, Wtap, Slc25a5, Zcchc3, Aars1, Nt5dc2, Rfwd3, H3f5, Fbl, Eif2s2, Tardbp,
Smarca4, Nucleolin, Srrm2, Scd2, Cs, Hoxc10, Dpy30, Cdk2ap1, Wdr77, Sinhcaf, C1qtnf12, Hsp90b1, Cad, Tcp1, Carm1, Sec61g, Lyar, Ywhaq, Tle5, Erdr1x, Banf1, Crym, Smc4, Col4a2, Rbbp4,
Sumo2, Ssrp1, Rpl36, Ccnd2, Lrrc58, Hax1, Cct2, Psmd3, Hk2, Ppa1, Ptbp1, Cct5, Idi1, Gdnf, Timm17a, Ccna2, Pabpn1, Gm8096, Ruvbl2, Marcksl1, Mogs, Slc39a7, Stub1, Hspd1, C1qbp,
GM19558, Hey1, Iars1, Igf2bp2, Ldha, Tsc22d1, Ipo9, LOC100503611, Tfdp1, Gm10335, Snrpg, Snrpa1, Cop1, Slc2a1, Ctbp2, Hnrnpll, Mybbp1a, Nelfa, Srm, Rps10, Tkt, Rpl23a, Phb2, Tbcb, Eif3j1,
Hmgb1, Cct7, Ipo5, Ivns1abp, Prdx6, Fbn2, Fen1, Cycs, Uhrf1, G3bp1, Rps27l, Serpinh1, Cnih1, Mrpl32, Cxxc5, Lsm14a, Nop56, U2af1, Mrpl12, Nhp2, Polr2b, Enc1, Sfpq, Cct8, Hspa5,
Atp1b3, Bex1, Ppib, Kpnb1, Mtm1, Snrpd1, Cks2, Pa2g4, Rps12, Bach2, Gm2710, Abce1, Lsm2, Rpl17, Dkc1, Rps21, Polr2m, Calr, Uncx, Rcc2, Igf2bp1, Arid1a, Mcm2, Ythdf1, Lap3,
Pno1, Capns1, Utp4, Col4a1, Phf5a, Atic, Mcm5, Cct3, Fabp5, Nop10, Emg1, Bzw1, Bex4, Ywhah, Kpna2, Hnrnpu, Tmbim6, Ptov1, Rpn1, Ppid, Alyref, Top2a, Tpi1, Gapdh, Cited2,
Mfap1a, Alyref2, Ezh2, Dynll1, Mcm6, Canx, Hnrnpf, Snrpf, Snu13, Ybx3, Rps13, Psmb5, Kars1, Hmga2, Pcbp4, Xpo1, Pcna, Apex1, Nme1, Pgls, Cdk1, Fat1, Tomm40, BC023969, LOC100048499,
Bckdhb, Mrpl39, Dazap1, Rps8, Cdc34, Pfn1, Ctps1, Cacybp, Anp32b, Cldn8, Hmgb1l, Vdac2, Fau, Vcp, Ptges3, Lig1, Mdk, Srsf1, Tomm6, Mad2l1, Impdh2, Ncbp1, Hsp90aa1, Isyna1, D17H6S56E-5,
Magoh, Kif20a, Rpl19, Galk1, Pcbp1, Eno1b, Rps19, Atp5pf, Srsf9, Ap3s1, Mrfap1, Usp10, Gm6788, Rars1, Snrpa, Eif3b, Hspa8, Usp1, Rplp2, Dnmt1, Nap1l1, Gng5, Selenoh, Emx2, Ttyh3,
Ltv1, Pprc1, Jpt2, Wnt4, Pbdc1, Hnrnph1, Rnf44, Sf3a2, Ube2c, Eif2s1, Arhgap11a, Gm4076, Foxc2, Rack1, Psmd14, Ddx3x, Mki67, Hnrnpa3, Msh6, Ywhae, Srsf2, Chordc1, Rpl28, Xist, Fndc3c1,
Trim28, Prpf8, Srsf7, Oat, Lsm5, Pdia3, H2ax, Spry1, Cse1l, Lbr, Hsph1, Polr2l, Tsen34, GM3601, Rpa1, Nutf2, Hoxd10, Six2, Stip1, Gm3150, Macroh2a1, Pabpc4, Ccnd1, Rrm2, Ppp1cc,
Ythdf2, Fkbp3, Eif2s3x, Ube2d3, Atp5mc3

Study: GSE20325
